Organism: Homo sapiens
Source: Harmonizome dataset Carcinogenome Chemical Perturbation Carcinogenicity Signatures
Set type: small molecule perturbation
Association: gene-small molecule perturbation associations by differential expression of gene following small molecule perturbation
Measurement: gene expression by L1000 assay

Increased expression (41):
GPER1 DCUN1D4 PLS1 LCN2 RPP38 CHMP6 INPP4B SRC PPARG CXCL2 P4HTM C2CD2 PLP2 AGL NFIL3 MAP3K4 MAP7 TBP STIMATE E2F2 TIAM1 KCNK1 FZD7 CYCS CASP2
CHEK2 TOMM22 SATB1 ANO1 SLC27A3 CIAO3 HLA-DRA DYRK3 MCM9 CHN1 CEBPD STK10 ZNF143 PSAT1 NOTCH1 COPS7A

Decreased expression (23):
- MAPK13 (mitogen-activated protein kinase 13)
- PCNA (proliferating cell nuclear antigen)
- GNAS (GNAS complex locus)
- DNAJA3 (DnaJ heat shock protein family (Hsp40) member A3)
- CCNB1 (cyclin B1)
- PPP2R3C (protein phosphatase 2 regulatory subunit B''gamma)
- ITFG1 (integrin alpha FG-GAP repeat containing 1)
- CHMP4B (charged multivesicular body protein 4B)
- IARS2 (isoleucyl-tRNA synthetase 2, mitochondrial)
- YME1L1 (YME1 like 1 ATPase)
- LDHD (lactate dehydrogenase D)
- JMJD6 (jumonji domain containing 6, arginine demethylase and lysine hydroxylase)
- MRPS2 (mitochondrial ribosomal protein S2)
- HMG20B (high mobility group 20B)
- DNTTIP2 (deoxynucleotidyltransferase terminal interacting protein 2)
- TMEM109 (transmembrane protein 109)
- RHEB (Ras homolog, mTORC1 binding)
- KIF21B (kinesin family member 21B)
- UGDH (UDP-glucose 6-dehydrogenase)
- NRIP1 (nuclear receptor interacting protein 1)
- OXA1L (OXA1L mitochondrial inner membrane insertase)
- ASAH1 (N-acylsphingosine amidohydrolase 1)
- ARHGAP1 (Rho GTPase activating protein 1)

Set: CRCGN013_HEPG2_24H:D16
dimethyl terephthalate 5.05 um perturbation at 24 h in HEPG2 (Carcinogenome)
